CPC013 NPC 24H-s1148-10.0
Homo sapiens, Enrichr library LINCS L1000 Chem Pert

Set type: genes differentially expressed after treatment with a drug or compound
Resource: https://clue.io/

Up-regulated or higher (61):
ADSL, AFF1, AMPD3, ANXA7, APIP, C1orf116, C2CD2, CCND2, CCT6A, CEBPD, CEP104, COQ8A, CYP51A1, DAXX, DENND2D, DHRS7, DMWD, DNMT1, DOCK6, DYSF, EI24, ELF5, EPOR, ERG28, FAM234B,
FERMT2, GRHPR, H2BC4, HMGA2, HUNK, HUS1, INTS9, KDR, MSX1, MTCL1, NPDC1, NPTN, NRXN2, NSUN5, NUDT9, ODR4, P4HA2, PDE4DIP, PKLR, PODXL, PTBP2, PTPN21, RAD50, RFPL2, RFX1,
SFRP1, SLC35A1, SPINK2, SPPL2B, SQLE, STEAP1B, SYNRG, TAF1A, TJAP1, WSB1, XK

Down-regulated or lower (40):
ABCC3, AGTR1, ALOX12, AMZ2, APEX1, ATP2A3, ATXN7L1, BAX, BCLAF1, CALCRL, CASP10, CCNF, CD320, CNPPD1, CORO1A, CSHL1, DHRS12, DNAJC22, DYNC2LI1, DYRK1B, EEF1D, EIF4A1, FMO2, HBB, IGFBP1,
IQGAP1, LST1, NFATC4, PIN1, SLC35F6, SMNDC1, UTP25, ZNF783, ZNF787, ZNF79, ZNF839, ZNF862, ZNHIT2, ZNHIT3, ZNHIT6
